# MAFF

Organism: Homo sapiens
Source: Harmonizome dataset LINCS L1000 CMAP CRISPR Knockout Consensus Signatures
Set type: gene perturbation
Association: gene-gene associations by differential expression of gene A following perturbation of gene B
Measurement: gene expression by L1000 assay

v-maf avian musculoaponeurotic fibrosarcoma oncogene homolog F. The protein encoded by this gene is a basic leucine zipper (bZIP) transcription factor that lacks a transactivation domain. It is known to bind the US-2 DNA element in the promoter of the oxytocin receptor (OTR) gene and most likely heterodimerizes with other leucine zipper-containing proteins to enhance expression of the OTR gene during term pregnancy. The encoded protein can also form homodimers, and since it lacks a transactivation domain, the homodimer may act as a repressor of transcription. This gene may also be involved in the cellular stress response. Multiple transcript variants encoding two different isoforms have been found for this gene. [provided by RefSeq, Jun 2009] (NCBI Entrez Gene Database, 23764)

Increased expression (250):
CXCL10, CXCL13, ADIRF, IFI44L, MMP1, DUSP5, PAN2, SPINK1, NOTCH2NLA, ZDHHC6, NCOA3, BEX1, SNAI2, AKR1C3, PLK2, MET, OGT, SLC30A1, SLC38A1, IFIT1, CPA3, DNAJA3, TNS3, SLC20A1, THAP12,
BTG3, RSF1, PCDH17, IFI6, SLC39A6, CXCL11, DHRS2, MRPS30, CXCL9, PPFIA1, WT1, GNG11, NOTCH2, ID1, TNFAIP6, RSAD2, DKFZP586I1420, RHOBTB3, PNN, PTK2B, PAK1, HSD17B2, XAF1, ATP6V1C1, RIDA,
VCAM1, IFI44, TSPAN7, ADAM28, AKR1C2, AKR1C1, HPGD, CBX1, BTBD3, NEAT1, PFDN4, SCARB2, CCNG2, GBP1, NNMT, PBK, KRT17, HP, GADD45A, TXLNA, CCND1, ALG8, DDX3X, CCNL2, CCNB1,
RND3, PTER, SLC38A2, PIGG, CAV1, TSC22D1, ADNP, SPRED2, PHACTR2, PPP4R3A, TAP1, BMI1, PRKCB, TMEM14A, ASNS, SH3BP4, PIEZO2, RALGPS2, FZD6, NEMP1, ENTPD4, PCGF3, MID1, ADGRL4, AMIGO2,
SOX4, HMGN3, AIM2, TRIO, CLDND1, KDM6A, TASOR2, LRP12, NKTR, ADGRF5, FIS1, CHMP5, HOXD1, CLEC3B, BTN2A1, GLUD2, S100A2, PSMB9, CPB1, DYNLL1, MBOAT7, ARHGAP29, DLG1, TIMP3, CREB1,
DUSP2, CCN3, TMEM158, FAM13B, GNA11, PNISR, SGK1, NTS, NBPF10, PLXNC1, DSE, RNFT1, MAGEA3, CTTN, COX7B, ANXA2, TBX3, TRIB2, LRP8, SEMA6A, CITED2, APOBEC3G, WASL, ARHGEF12, FAM3C,
MAP7, TENT5A, DCT, EDRF1, IL6, EMP1, IER5, S100A4, CDKN2A, MED17, TENT4A, GAS6, CD69, FYN, PTN, ZBTB18, KMT5B, NAT1, STAT1, PELO, MIR22HG, MED13, AXL, DERL1, SMPDL3A,
RBFOX2, PAFAH1B1, SRSF1, ATP1B1, SPRY2, HACD3, DUSP11, RSRC2, FZD10, ZNF586, SLC14A1, SUN1, NAV3, KCTD9, OSER1, THY1, RGS1, NXT2, CDC7, FEM1C, TARDBP, AVIL, CLGN, C1D, ADGRG2,
SLC39A14, CYP2J2, GJA1, GTF2B, MLLT11, STK26, GPD2, TMEM70, GALNT3, ACKR3, RIN2, SEPTIN10, TIAL1, SPAG9, TGFB3, SLC26A3, JAG1, UPK1A, FUBP1, MBD1, IFI27, GGH, GUSBP3, RBX1, RPS6KA5,
TTC17, LUC7L3, PLEKHF2, IL6R, LANCL1, CAVIN3, RTP4, CUL1, HSPA14, THBD, TPSAB1, ZNF12, EPS8, LOXL2, WSB1, APOLD1, THAP9-AS1, ENY2, TGFBI, DHX15, KANK1, IRF9, RAB1A, SUPV3L1, CAV2

Decreased expression (250):
LTF, STXBP2, WDR7, PCSK1N, LCN2, DLK1, ALDH1A1, IGFBP2, PDZK1IP1, LYZ, MT1F, NFATC3, MT1G, SFRP1, PEG3, TCN1, RRS1, SYNGR3, MYBL2, TFF1, CDH3, TESC, SSBP2, MT1H, GMDS,
TWF2, CCN2, AMDHD2, TSPYL5, MT1X, GABRP, MMP7, PLBD1, MT1HL1, AK4, IFRD2, ELF3, FLNA, SLC5A6, DMD, PLTP, MGP, MYH10, ATP6V1D, PLIN3, CYP1B1, TNFSF13, FPGS, SRPX, MLF1,
CLTB, MUC5B, SERPINA3, AHCY, CHKB, APOD, COL9A3, LEFTY1, EEF1A2, MT2A, STAT3, MUC5AC, ACTN1, ALDH1A3, TSPAN1, PITX1, RPS4Y1, MAL, ACTG2, DIRAS3, IL32, SNCA, PLEKHJ1, ETHE1, NME4,
SRC, QPRT, FCGBP, SCNN1A, RRAGD, CLDN3, HS2ST1, AQP3, ARID4A, CFI, MVP, ETFB, IDH2, PADI2, RPS6KA1, LRRN3, VNN1, RUVBL1, CD320, THBS4, CDC20, CD74, PITPNC1, WLS, FBLN5,
TMC5, GCHFR, FILIP1L, ATP6V0E2, POLR2I, GFUS, EFEMP1, PNKP, EIF4EBP1, MOXD1, CLIP2, PRPF4, JPT2, ACAA1, MAN1C1, COG4, NUCB1, TGFB1, PAMR1, NEBL, ARG2, TSPAN8, CTDSPL, MAP2K5, IMPDH2,
PNMA8A, ACOX2, A2M, SLC4A1, CSGALNACT1, OXA1L, DCXR, TGFBR3, ARHGAP6, ASRGL1, NEDD9, SYNGR2, FCN1, DCTD, MT1E, IL17RB, CPVL, ZMAT3, CYP27A1, CD4, SORBS3, TMED3, LAPTM5, SIGIRR, BIRC5,
CAMK2N1, ATP6V0D1, ANP32B, DHRS3, GYPC, HOXB6, MAP2K6, METRN, SF3A2, GNAI2, POLR2D, CNN1, IL2RG, PRKCQ, NIBAN1, MGLL, RASSF2, SORBS1, SMARCD2, CARHSP1, CNN2, HDHD3, DAXX, TUBA4B, TMED9,
PRB3, JPT1, COL9A2, RNASET2, CNTN1, PROM1, PRB1, CRISP3, ZYX, PRSS8, COLEC12, ALDH9A1, PAFAH1B3, BBLN, PRB4, MPP1, LRRC23, BMP4, RAD51, GALNT6, DPEP1, SOBP, RELN, PDE8B, DES,
HAUS4, CLIC3, IRF6, DENND2B, ZNF185, ABAT, PLA2G2A, ADGRE5, PGAP6, TMEM231, COL18A1, HMGA1, CXCL12, MRPL23, HIGD2A, POLDIP2, PDLIM7, RNF167, DDR2, ACP2, ERAL1, RENBP, SRM, EMILIN1, FUT3,
SLC67A1, SASH3, LMCD1, FST, KIF1C, TMEM214, CDK2AP2, GALC, RAB25, H2AC25, MYH7B, BLVRB, OLFM4, CASP10, CRYAB, C5AR1, NBEAL2, SERPINB6, NES, GPC3, STATH, GOLM1, POR, GSTM3, HSD11B2

Link: https://ncbi.nlm.nih.gov/gene/23764
